Gene set: BRD-K87765798
Species: Homo sapiens
Database: Harmonizome dataset LINCS L1000 CMAP Chemical Perturbation Consensus Signatures
Set type: small molecule perturbation
Association: gene-small molecule associations by differential expression of gene following small molecule perturbation
Measurement: gene expression by L1000 assay

Increased expression (55):
PLSCR1, MAP7, CCL15, PROS1, STK38L, TACSTD2, APOLD1, KIT, TIMM22, NCK2, FASTKD5, ESRP1, HTR2A, CFL1, GRM1, PELI2, KBTBD11, RTF1, PLSCR4, TARBP1, CHN1, TLR4, PTPRB, KRT7, CD302,
RAB32, FZD3, CDH2, PHF10, TRPM3, RFC5, LMO2, BTBD3, ZNF512B, ZDHHC6, PPARGC1A, LHFPL6, MTMR10, BBOX1, HTR1F, RBM19, ANKRD6, CLEC7A, CYC1, UQCRB, ZMYND11, GABRG2, PCDH17, SPAG1, FGFR3,
PERP, FZD6, SLCO3A1, GGCT, CEP43

Decreased expression (63):
- NVL (nuclear VCP like)
- VPREB3 (V-set pre-B cell surrogate light chain 3)
- TCL1B (TCL1 family AKT coactivator B)
- GSTM2 (glutathione S-transferase mu 2)
- CA12 (carbonic anhydrase 12)
- KCNH2 (potassium voltage-gated channel subfamily H member 2)
- ATP8B2 (ATPase phospholipid transporting 8B2)
- BARX1 (BARX homeobox 1)
- LMAN2 (lectin, mannose binding 2)
- ADRA2B (adrenoceptor alpha 2B)
- FOXN1 (forkhead box N1)
- SMAD3 (SMAD family member 3)
- GDF5 (growth differentiation factor 5)
- GRAP2 (GRB2 related adaptor protein 2)
- SLC9A7 (solute carrier family 9 member A7)
- MRPS16 (mitochondrial ribosomal protein S16)
- PCDHA10 (protocadherin alpha 10)
- ETV2 (ETS variant transcription factor 2)
- TNIP1 (TNFAIP3 interacting protein 1)
- GSTM1 (glutathione S-transferase mu 1)
- WFDC8 (WAP four-disulfide core domain 8)
- CD8B (CD8 subunit beta)
- DEGS1 (delta 4-desaturase, sphingolipid 1)
- SLC9A5 (solute carrier family 9 member A5)
- SCUBE2 (signal peptide, CUB domain and EGF like domain containing 2)
- BDKRB1 (bradykinin receptor B1)
- MKRN3 (makorin ring finger protein 3)
- GNAT1 (G protein subunit alpha transducin 1)
- MME (membrane metalloendopeptidase)
- NFATC3 (nuclear factor of activated T cells 3)
- DNTT (DNA nucleotidylexotransferase)
- BPHL (biphenyl hydrolase like)
- AEN (apoptosis enhancing nuclease)
- CNNM1 (cyclin and CBS domain divalent metal cation transport mediator 1)
- ALKBH4 (alkB homolog 4, lysine demethylase)
- PFKM (phosphofructokinase, muscle)
- NCR3 (natural cytotoxicity triggering receptor 3)
- P4HA1 (prolyl 4-hydroxylase subunit alpha 1)
- DPEP1 (dipeptidase 1)
- PLPPR1 (phospholipid phosphatase related 1)
- HTR6 (5-hydroxytryptamine receptor 6)
- AMZ2 (archaelysin family metallopeptidase 2)
- SLC19A4P (solute carrier family 19 member 4, pseudogene)
- CNTFR (ciliary neurotrophic factor receptor)
- CPNE7 (copine 7)
- EVX1 (even-skipped homeobox 1)
- CDH16 (cadherin 16)
- CRACDL (CRACD like)
- SIX5 (SIX homeobox 5)
- JAM3 (junctional adhesion molecule 3)
- TBX4 (T-box transcription factor 4)
- MTR (5-methyltetrahydrofolate-homocysteine methyltransferase)
- C3orf18 (chromosome 3 open reading frame 18)
- SRCAP (Snf2 related CREBBP activator protein)
- WDR62 (WD repeat domain 62)
- LRRN2 (leucine rich repeat neuronal 2)
- SLC16A1 (solute carrier family 16 member 1)
- LIMD2 (LIM domain containing 2)
- TFDP2 (transcription factor Dp-2)
- TREH (trehalase)
- ALDH1A3 (aldehyde dehydrogenase 1 family member A3)
- CD22 (CD22 molecule)
- RHAG (Rh associated glycoprotein)
